# VU-0447127-2

Organism: Homo sapiens
Source: Enrichr library LINCS L1000 Chem Pert Consensus Sigs
Set type: genes differentially expressed after treatment with a drug or compound
Resource: https://maayanlab.cloud/sigcom-lincs/#/Download

Up-regulated or higher (246):
ABCG1, ADGRG6, ADRB2, AHNAK2, AIM2, AKAP7, AKR1B10, AKR1C1, ALDH3A2, AMIGO2, ARG1, ARMC1, ATP6V1D, ATP8B4, AVL9, AZU1, BAHCC1, BCAT2, BCHE, BCL11B, BEX1, BEX3, BLNK, BMPR1A, C2CD5,
C4BPA, CA12, CALB1, CANT1, CASD1, CCL19, CCL21, CCR7, CD19, CD8A, CDC20, CDH1, CDH3, CEACAM5, CELF2, CHD7, CHL1, CKAP2, CKS2, CNOT4, CNTNAP2, COBLL1, CPD, CST7, CTSC,
CTSG, CTSH, CXCL12, CXCL13, CXCL9, CYB561, CYFIP2, CYP39A1, DCPS, DDAH1, DDX39A, DENND2D, DGLUCY, DMD, DNAJA3, DPP4, ECM1, EEIG1, EHD3, ELANE, ELK3, EPB41L3, ERAP2, ESRP1, EXOC7,
FABP5, FAM111A, FAM13A, FAM3C, FCGBP, GALNT14, GASK1B, GBE1, GBP1, GNA14, GOLGA8A, GPHN, GSTZ1, GUCY1A1, GZMK, HAL, HMGN3, HOPX, HOXA5, HPGD, HSPA4L, HSPB8, ID1, IFI16, IKZF1,
INPP5F, IPO13, ITGA4, ITM2A, JADE2, JMJD6, JPT1, KCNJ15, KLK12, KPNA2, KRT18, L1TD1, LDHB, LGALS3BP, LMO3, LOX, LPCAT1, LSM5, LYN, MAF, MAGEA3, MAGEA6, MARCKS, MBP, MCM6,
MET, MGAT2, MPZL2, MRPL58, MS4A1, MX2, MYH10, NAP1L2, NAP1L3, NAV2, NAV3, NDN, NETO2, NPDC1, NR2C1, NREP, NRIP1, NUP85, OAS1, OGT, OSBPL10, P2RX5, P4HTM, PAM, PARP2,
PAX5, PBX3, PCLAF, PCNA, PCP4, PDE1A, PDGFD, PEBP1, PEG10, PELO, PERP, PFN2, PHACTR2, PHKA1, PHLDA1, PIK3C2B, PLOD2, PLPP2, PLS3, POLR3B, POU2AF1, PPFIBP2, PPP1R12A, PPP2R5E, PRRG1,
PRTN3, PUDP, PVALB, PWP1, QPCT, RAB25, RAB38, RARRES2, RBM47, RCAN2, RHOH, RNF128, RRS1, SCNN1A, SEL1L3, SELENBP1, SELENOP, SERPINB3, SFRP1, SFTPB, SKAP2, SLC25A46, SLC27A2, SLIT2, SMC1A,
SNX1, SORL1, SPATA20, SPG7, SPINK1, SPRY2, SRPX, SRSF1, SS18, ST3GAL5, STAT1, STK10, STK17A, SYNE1, TARBP1, TARP, TBC1D16, TBC1D4, TCN1, TESC, TGFBR2, TLR4, TMEM106C, TMEM47, TOMM70,
TOP2A, TOX, TPD52, TRIM22, TSPAN12, TSPAN8, TXNDC9, UBE2C, UBE3B, UBR7, UGT2B17, VAT1, VEGFC, YBX3, ZBED5, ZBTB38, ZMAT3, ZNF544, ZNF586, ZNF91, ZWINT

Down-regulated or lower (243):
ACE2, ACP5, ACSL3, ACTB, ADCY2, AHNAK, AHR, ANXA1, ANXA2, APLP2, AQP1, ARNT2, ARRB2, ATF3, ATF4, ATP2B1, BAALC, CADM1, CALHM2, CAPN2, CASP10, CASP2, CCR1, CD163, CD1E,
CD52, CD74, CD9, CDKN1A, CEACAM7, CEP57, CETN2, CHMP4A, CLMN, COL10A1, COL6A2, COMP, COPS7A, CRIP2, CSGALNACT1, CSGALNACT2, CSRP1, CST3, CTNND1, CYP1A1, CYP51A1, DBI, DDX3Y, DENND5A, DHRS2,
DHRS3, DLD, DLX2, DNAJC6, DNTT, DRC9, DUSP3, DUSP5, E2F2, EDN3, EFHC2, EFHD1, EIF5A, ELOVL5, EMP1, EMP3, ERP44, EZR, FABP7, FADS1, FAM107A, FAM171A1, FASTKD5, FCER1G, FCGRT,
FGFR3, FHL1, FKBP1B, FLNA, FOSB, FOXG1, FTH1, FXYD6, FZD10, G6PD, GABRP, GAD1, GAL, GAS1, GCG, GLA, GLUD1, GLUD2, GLUL, GPC4, GPRC5A, GREB1, GSTO1, HAT1, HBEGF,
HIC2, HK2, HMGCS1, HMOX1, HSD11B1, IARS2, ICAM4, IFI30, IFI6, IFITM1, IGFBP5, IL10RA, IL11, IL1RN, INHBA, INSIG1, IQGAP2, ITM2C, JOSD1, JUNB, JUND, KAZN, KCND3, KIAA0753, KIF5C,
KRT17, KRT5, LAP3, LEPR, LGALS1, LGALS2, LGALS3, LMCD1, LRRFIP1, LSP1, LST1, MAGEB2, MAMLD1, MDK, MEIS2, MICAL2, MKNK1, MLF1, MLF2, MMP10, MMP3, MMP7, MSMO1, MT1E, MT1M,
NCF2, NDP, NFATC3, NKX3-1, NME5, NPTX2, NRGN, OAT, ORC1, OSR2, PAN2, PCSK6, PDE2A, PDE4A, PDZK1, PEG3, PF4, PFN1, PGC, PLEKHO1, PMP22, PPBP, PPP1CB, PPP1R15A, PRKAR2B,
PROM1, PSAP, PSME4, PTK2, RAB11FIP1, RBP1, RBP4, REG3A, RETSAT, RGCC, RHOC, RIN2, RNASE1, RNF167, RPA3, RTN1, RTN2, S100A8, S100A9, S100P, SARAF, SAT1, SCD, SCGB1D2, SCGB2A2,
SERPINF1, SGK1, SIK1, SIX2, SLC1A1, SLC22A4, SLC30A1, SLC31A2, SLC39A14, SLC44A4, SLC6A8, SORBS2, SOX9, SPARCL1, SPHK1, SPON1, SQLE, SRC, SRGN, STK38L, TAGLN2, TBC1D31, TBC1D9, TGFBI, TIAM1,
TIMP1, TKTL1, TMBIM1, TNFAIP2, TNFAIP6, TPM4, TPPP3, TPSAB1, TPSB2, TRIB2, TUBA1A, TWIST1, TYROBP, VIM, VSIG4, VTCN1, XPNPEP1, ZNF423
